Organism: Homo sapiens
Source: CM4AI KOLF21J CRISPRi Gene Perturbation Atlas, Harmonizome

Up-regulated genes (246):
ACER1, ACOT12, ACSS1, ADCY4, ADGB, AGBL1, AIPL1, AK7, AMH, ANGPTL5, ANGPTL7, APBB1IP, APOL6, ARL13A, ARMC12, ARMCX5-GPRASP2, ASGR2, ATP1A4, BFSP2, BMP6, BMP8B, BNC1, BTG4, C19orf67, C2CD4B,
C3orf22, C3orf85, CACNA1I, CCDC77, CCDC78, CCN6, CD28, CD34, CFAP157, CFAP54, CFAP92, CHD6, CHRNA1, CIMAP1B, CIROP, CLCF1, CLEC3A, CLEC4D, CNGB1, COL15A1, COX4I2, COXFA4L3, CSAG1, CSRP2, CYP26B1,
CYP2E1, DAOA, DAPP1, DBH, DERPC, DLL4, DMRT1, DNAAF8, DNAH2, DNAI2, DNAJC18, DOK2, DSPP, DUSP10, DUSP29, EDA2R, EFCAB9, EFHB, EFNA3, EMCN, EMSY, ENKD1, ENTPD3, EXTL1, FAM167A,
FAM209A, FAM240C, FBXO28, FCMR, FGF7, FGR, FKBP6, FPGS, FPR2, FXYD4, GABRA1, GMFG, GPR150, GREM1, GSC2, GSDMA, GSDMD, GSTM5, H1-6, HBA2, HCRT, HEPHL1, HEPN1, HES2, HES7,
HMX3, HRCT1, HSP90AA1, HSPB9, HTD2, HTN1, IFNK, IHO1, IL2RB, IL5RA, INSL3, INSM1, INSYN1, IQCH, IZUMO4, KASH5, KCNT1, KLHDC8B, KLHL33, KLHL6, LACC1, LAMP3, LOC124902694, LRRC43, LSM1,
LST1, MAB21L1, MDGA1, MEPE, MIP, MISP, MLC1, MROH5, MRPL9, MTR, MUCL1, MYBPC1, MYF5, MYH6, MYZAP, NCKAP1L, NLRP1, NMUR2, NOTCH2NLA, NOTCH2NLR, NPBWR1, NPIPB9, NPNT, NR2E1, NSD2,
NTN5, NWD1, NYAP1, OR10A3, OR1B1, OR2AG2, OR2B6, OR52A5, ORC2, OSR1, OTOF, P2RX6, PAGE4, PALMD, PAPSS1, PARVG, PDE8B, PDZRN4, PKDREJ, PLET1, PRB4, PRDM1, PRR35, PTGER4, PTH2,
PTPN14, RACGAP1, RAPH1, RAPSN, RBM17, RELN, RGS4, RLN3, RPS10, RPS19BP1, RSBN1, SAMD5, SARM1, SERINC4, SERPINA6, SETD2, SFN, SLC23A1, SLC27A2, SLC28A2, SMIM17, SMLR1, SNX27, SP100, SPATA31H1,
SPATA45, SPDYE11, SPIN4, SPMIP11, SRPX2, STEAP4, SUSD2, TAS2R5, TBC1D10C, TBC1D21, TBX20, TEX35, TLR8, TMEM145, TMEM191B, TMEM272, TMEM39A, TMEM69, TMEM86B, TMOD4, TNFSF15, TNFSF4, TNR, TP53I13, TPPP3,
TREML1, TRIM29, TSPAN8, TTI1, TXNDC16, TYROBP, UBE2L5, UBXN10, UGT1A6, UMAD1, UPK3A, USP50, WNK4, WNT3A, WNT9B, YIPF3, YY1AP1, ZNF302, ZNF394, ZNF467, ZUP1

Silenced gene: ARV1
